# Gene Gbm Cav3 Inhibition GSE95106 1

Organism: Homo sapiens
Source: Enrichr library RNAseq Automatic GEO Signatures Human
Set type: genes differentially expressed between conditions of a GEO RNA-seq study

Up-regulated or higher (250):
AC007325.2, ACACA, ADAMTS14, ADGRG1, AGPAT4, AHNAK, AHRR, ALDH3B1, ALK, AMDHD2, ANKRD12, ANKRD36, ANKRD36B, ANKRD36C, AP5Z1, APCDD1, APOE, ARFGEF3, ARHGAP22, ARHGAP33, ASPSCR1, B4GALT5, BAHCC1, BCAN, BCAT2,
BHLHE40, BLVRB, BMPR1B, BRI3, C1orf226, CA14, CACNB1, CALCOCO1, CAP2, CAPN3, CCDC136, CCDC154, CCNG1, CD4, CDC25B, CDHR1, CERS4, CERT1, CHKA, CIART, CLCN5, CLCN6, CLCN7, CLN3, CLU,
CNNM2, COL16A1, COL23A1, COL27A1, CRB1, CROCC, CTNS, CTSA, CTSD, CTSF, DCT, DDIT3, DENND11, DEPTOR, DGCR6, DHCR24, DNMT3B, DOP1A, DTNA, EPHB1, ERFE, ESPL1, FAM180B, FAM50A, FAR2P1,
FAR2P2, FASN, FCGRT, FEM1B, FGFBP3, FLCN, FNIP1, FOXN3, GADD45G, GAS6, GDF15, GET4, GJB1, GPR173, GPRC5B, GRN, HAPLN3, HDAC10, HEXA, HINFP, HMGCS1, HPS1, HS1BP3, HSD17B14, HSF4,
IFI30, IGF2R, INPP4A, INSIG1, IP6K3, IQGAP3, KCNAB2, KCNIP3, KIF1A, KIFC2, KLF15, KLF4, KLHL24, LAMA4, LCNL1, LDLRAD3, LIFR, LILRB3, LIPG, LPCAT1, LRP4, LRRK1, LRRN1, LSS, LZTS2,
M6PR, MAL, MANBA, MAP3K1, MAPK10, MAPT, MBD6, MCOLN3, MFAP4, MFGE8, MICAL3, MST1, MTCL2, MTHFR, MVD, MVK, MXD3, MYO10, MYO15B, NAGLU, NAPA, NAV2, NEU1, NEU4, NLRC5,
NPC2, NPIPB3, NPIPB5, NRP2, NTSR1, NUDT14, NUMA1, P2RX7, PACS2, PAPLN, PCGF2, PCSK6, PCYT2, PDXDC1, PGPEP1, PIM3, PIP4P1, PLA2G3, PLEKHM1P1, PLIN4, PLIN5, PNPLA3, PPFIA3, PPFIBP2, PPP1R15A,
PPP2R3B, PRAG1, PRODH, PTGDS, PTPN23, QPRT, RAB29, RAB3IL1, RAB40C, RALGDS, RASEF, RENBP, REV3L, RNF145, RNF187, RP11-159D12.5, RP11-231C14.4, RPS6KA5, RRAGC, RRAGD, RUBCN, SAT2, SCARB1, SDCBP, SEMA5B,
SHC2, SIPA1L3, SLC19A2, SLC22A23, SLC26A11, SLC2A3, SLC2A4, SLC38A7, SLC47A2, SLCO4A1, SLIT1, SMAD3, SNN, SNX30, SNX8, SQSTM1, SREBF1, SRGAP1, ST3GAL5, STAT2, STUB1, STUM, STX3, TAMALIN, TANGO2,
TBC1D3D, TCN2, TFRC, TNFAIP2, TNFRSF13C, TNFRSF14, TOM1L2, TPCN1, TPP1, TPPP, TSC1, TSNARE1, TUBB4A, UAP1L1, ULK3, USP54, VEGFB, VLDLR, WASHC2A, WASHC2C, WBP2, WWC1, YPEL1, ZDHHC11B, ZNF337

Down-regulated or lower (250):
CREB5, HADHB, C1GALT1C1, ITGA7, CNN2, TNFRSF21, ALDH18A1, MYLK, PTN, KLF10, CIBAR2, MT2A, ALPK2, TNFRSF1A, RPRML, ANGPTL1, SAMD14, RAB5IF, PCK2, PITRM1, SDC3, FH, TUSC3, ARC, LMNA,
SHROOM3, CHST7, MCM6, VCL, CALM1, MRAP2, TXNIP, BSCL2, NPTXR, ACTG2, TGFB1, KLHL4, TAGLN2, JUNB, ATP2B4, NXPH4, S100B, PDGFB, NPTX2, CHST10, EGR3, ADAM19, ANXA6, DUSP5, ZYX,
EPHB2, IL27RA, ACADVL, RRM2, CELF3, PLEKHG1, TTYH1, SPP1, PLXND1, NR4A1, MYH9, MRC2, ASNS, MYADM, TMED9, SLC7A8, WWTR1, ADGRB1, CLEC11A, ID3, GLIPR1, PDLIM4, HSPA9, IDS, ATP2B2,
AGAP2, SPOCD1, MT-CO2, ICMT, CAPN5, MIPEP, FGF1, C4B_2, VOPP1, MT-CO1, MYL6, CEBPB, PCBP4, RDH5, JUN, TNFRSF19, CPT2, GFM1, PRDX4, LAMB1, MYL12A, ACTA2, ILDR2, RIMS4, LOXL4,
TPM4, RP11-7F17.1, STK32B, STMN3, ACO2, HIC1, CA11, ANK1, ADAMTS4, SDHA, PNCK, SHISA5, ELAC2, TNFRSF12A, ITM2C, RIN1, SERPINH1, COTL1, CSRP1, CDKN1A, MCL1, PLP1, MT-CO3, LILRA6, ITGB3,
ARRDC4, TMSB10, LAMB3, IL1RAP, GLDC, MMUT, EGR2, IGFBP3, STIM2, GFM2, ATP1A2, CAMK2B, TNS2, SYNPO, IARS2, NGFR, FZD7, TNC, EGR4, EPHX1, BTBD17, TMEM158, DLD, PLOD1, TIMP1,
MANF, DRAXIN, PLPPR2, ARAP3, SYN1, AL109923.1, MAP1A, VGF, PREX1, SH2B3, DBNDD1, CACNA1E, SPARC, VGLL4, PDZD4, SYNJ2, HDAC9, ALDH1L2, CXCL14, SSTR3, CHRNA9, ERRFI1, COL4A1, MYRF, RP11-644F5.10,
TPM1, PCDH1, PKIG, SEL1L3, GCSH, TRPM8, GPR153, TAGLN, LARS2, CD248, SCARF2, NES, KLHDC8A, CD44, RTN1, SIPA1L1, TMX4, PALLD, EMILIN1, LIMA1, MT-CYB, AIFM1, REEP2, ZCCHC12, LY6E,
STC1, PCCB, APLP1, CORO1A, LRRC8A, CYTL1, SEMA7A, CNTNAP3B, VWA1, TYRO3, GPRIN1, UQCRFS1P1, KCNH2, HOMER1, NCAN, SCD5, PHLDA2, EMP1, A2M, PKDCC, SHC1, ALDH1B1, CCND3, REEP1, SEMA3A,
CSRNP1, PCDH19, PLN, PDIA6, KCNF1, LAMC1, RAB7B, PON2, PLEKHG5, DMTN, PNPT1, PXYLP1, TMT1B, CX3CL1, CD276, EGR1, MSN, LZTS1, NAB2, NTN1, ASB2, CPNE4, FOS, CST3, GUF1

Study: GSE95106
